Organism: Homo sapiens
Source: Harmonizome dataset CM4AI KOLF21J CRISPRi Gene Perturbation Atlas
Set type: gene perturbation
Association: gene-gene perturbation associations by differential expression of gene A following perturbation of gene B
Measurement: gene expression by RNA-seq

Increased expression (255):
HTR6, ADGB, ARSI, CA9, NOTUM, GNAT3, CD69, LGI1, NUDT18, LRRIQ4, ATOH8, C21orf140, SLC23A3, SIRT4, FGD2, AKR7L, COLEC10, IGFL3, RAI2, HEATR9, CYP2E1, MUC6, CNTNAP4, ATG12, ARHGAP36,
TMC2, HIC1, GPRASP1, DKK2, NLRP5, VWC2L, FOXG1, STOML3, CDCP2, ANGPTL3, HEPACAM, CASR, PADI3, TMEM52B, PRG2, CHRNA10, STEAP4, SPAG6, KIAA1755, LEP, FGF7, RNASEL, LTK, SPDEF, CD22,
ZC2HC1B, SLX1A, ANKRD42-DT, ZNF222, MLN, MYZAP, CSGALNACT1, IFIT1B, ADRB1, MYEOV, OR52E5, OR51M1, GATA6, DYNAP, HTRA4, ADGRG3, DUSP13B, CIMAP1B, LOC124904542, SERTM2, UBE2L5, CFAP107, GARIN1A, H2BC3, DNAI7,
MISP3, DDC, IL16, PRG4, RPS17, POMC, DDX43, PVRIG, PRB1, HBA2, COL19A1, RNF17, STKLD1, CD6, RASL10A, DMP1, IL31RA, CS, CASP14, OVOL1, CDKN2A, SLC12A5, INSRR, OR2L2, APOBEC4,
OVOL3, ULBP3, CATSPER3, CLEC12A, CHP2, SLC6A14, ZNF843, RAD21L1, CNTF, PRPH, UTS2B, CFAP61, ITGB6, KCNK4, TIGIT, PHOSPHO1, ARL13A, ANKRD55, PLA2G4E, TPPP2, TPPP3, PCDH12, APBB1IP, KLF2, DGCR6,
CPSF4L, DPRX, SERPINB12, HCRT, F2RL2, SLC6A13, APOC2, HUS1B, MAMLD1, MAB21L2, EVPLL, RANBP3L, TTC9B, FOSB, SMIM17, SCNN1B, KCNJ11, OR11G2, MEIS1, LAMP5, FAM151A, SNTN, SYT5, SYTL5, ATP6V0D2,
SLC17A6, PSMA8, TMPRSS12, IFNK, FRMPD2, FGF16, GFY, ITGAM, VWF, LYZ, KMO, HIGD2B, ORM2, LGALS12, PRRX1, ABCA13, NUTM2B, LDLRAD2, SP100, VTCN1, GPR149, OPTC, CFD, PTCH2, CIDEB,
ZNF322, EFNA5, OR56A1, SAMD4A, TEC, MTMR1, CYP27A1, PET100, CNPY3, DENND2A, MT1H, RPL31, TICAM1, GPNMB, CCER2, TAS2R31, DKKL1, MAP3K6, DIO2, RPS15A, PPP1R3D, TFCP2L1, HSF5, CERS3, DNAH10,
LYSMD1, TMEM127, RPL11, C19orf84, FAM240C, SULT1A3, SLC22A23, EVL, MRPS12, MIX23, FST, PFKFB2, RPL23, KDM3A, PARP12, ARHGAP11B, ITGB1, NECTIN1, MED13, ZNF678, RPS11, PPIH, SH3GLB1, AK4, TRAPPC6A,
AGMAT, EMC7, DOCK1, PARP4, GPR19, RPLP0, SERINC2, SMIM3, SNAI3, BAG2, TRERF1, ADAM23, TMEM177, KCNT2, SPDL1, CAT, EXT2, EIF3L, PROM2, SUSD4, ZNF304, ZFYVE9, RPL28, METTL9, RPL27A,
PIPOX, RPS28, OTULIN, EEF1A1, MGST3

Decreased expression (115):
- MFSD2B (MFSD2 lysolipid transporter B, sphingolipid)
- HSH2D (hematopoietic SH2 domain containing)
- ONECUT2 (one cut homeobox 2)
- GALNT3 (polypeptide N-acetylgalactosaminyltransferase 3)
- ZNF697 (zinc finger protein 697)
- ARHGEF16 (Rho guanine nucleotide exchange factor 16)
- PGBD2 (piggyBac transposable element derived 2)
- TESK1 (testis associated actin remodelling kinase 1)
- MLANA (melan-A)
- TMEM221 (transmembrane protein 221)
- DNAJC28 (DnaJ heat shock protein family (Hsp40) member C28)
- SLC2A9 (solute carrier family 2 member 9)
- TNS2 (tensin 2)
- KIF5C (kinesin family member 5C)
- TSHR (thyroid stimulating hormone receptor)
- PLA2G15 (phospholipase A2 group XV)
- NOXA1 (NADPH oxidase activator 1)
- LRRC56 (leucine rich repeat containing 56)
- IZUMO1 (izumo sperm-oocyte fusion 1)
- FBLN7 (fibulin 7)
- SUSD2 (sushi domain containing 2)
- SLC25A20 (solute carrier family 25 member 20)
- ACHE (acetylcholinesterase (Yt blood group))
- CCDC38 (coiled-coil domain containing 38)
- ADAT3 (adenosine deaminase tRNA specific 3)
- PRH1-TAS2R14 (PRH1-TAS2R14 readthrough)
- INHBA (inhibin subunit beta A)
- C20orf203 (chromosome 20 open reading frame 203)
- VEGFD (vascular endothelial growth factor D)
- DRD2 (dopamine receptor D2)
- ADAM7 (ADAM metallopeptidase domain 7)
- IFT70A (intraflagellar transport 70A)
- LOC122539214 (Zinc finger protein LOC122539214)
- TSNAXIP1 (translin associated factor X interacting protein 1)
- SLC7A14 (solute carrier family 7 member 14)
- LOXHD1 (lipoxygenase homology PLAT domains 1)
- PLN (phospholamban)
- EEF1AKMT3 (EEF1A lysine methyltransferase 3)
- SPAAR (small regulatory polypeptide of amino acid response)
- CRTAC1 (cartilage acidic protein 1)
- ACSM1 (acyl-CoA synthetase medium chain family member 1)
- FBXO42 (F-box protein 42)
- SRSF11 (serine and arginine rich splicing factor 11)
- ZNF256 (zinc finger protein 256)
- FAM216A (family with sequence similarity 216 member A)
- TCEAL8 (transcription elongation factor A like 8)
- MAPK3 (mitogen-activated protein kinase 3)
- ATG5 (autophagy related 5)
- B3GALNT1 (beta-1,3-N-acetylgalactosaminyltransferase 1 (Globoside blood group))
- ANKRD42 (ankyrin repeat domain 42)
- GPCPD1 (glycerophosphocholine phosphodiesterase 1)
- PUS7L (pseudouridine synthase 7 like)
- SHLD3 (shieldin complex subunit 3)
- OSBPL3 (oxysterol binding protein like 3)
- GDPD5 (glycerophosphodiester phosphodiesterase domain containing 5)
- CASKIN1 (CASK interacting protein 1)
- ZNF470 (zinc finger protein 470)
- OR3A2 (olfactory receptor family 3 subfamily A member 2)
- DDX3X (DEAD-box helicase 3 X-linked)
- ERMARD (ER membrane associated RNA degradation)
- TUFT1 (tuftelin 1)
- CEP295 (centrosomal protein 295)
- MPND (MPN domain containing)
- STAMBP (STAM binding protein)
- HAPLN4 (hyaluronan and proteoglycan link protein 4)
- KLHL12 (kelch like family member 12)
- SLFN12 (schlafen family member 12)
- ADCYAP1R1 (ADCYAP receptor type I)
- APOL2 (apolipoprotein L2)
- MRPS28 (mitochondrial ribosomal protein S28)
- FXR1 (FMR1 autosomal homolog 1)
- LNX1 (ligand of numb-protein X 1)
- BMI1 (BMI1 proto-oncogene, polycomb ring finger)
- OLFM3 (olfactomedin 3)
- GCK (glucokinase)
- PVALB (parvalbumin)
- SFMBT1 (Scm like with four mbt domains 1)
- COMT (catechol-O-methyltransferase)
- MARCHF8 (membrane associated ring-CH-type finger 8)
- CTU1 (cytosolic thiouridylase subunit 1)
- MED23 (mediator complex subunit 23)
- LCAT (lecithin-cholesterol acyltransferase)
- VAMP5 (vesicle associated membrane protein 5)
- FSIP2 (fibrous sheath interacting protein 2)
- SAV1 (salvador family WW domain containing protein 1)
- MOV10 (Mov10 RNA helicase)
- UTP3 (UTP3 small subunit processome component)
- MICOS10 (mitochondrial contact site and cristae organizing system subunit 10)
- NKIRAS2 (NFKB inhibitor interacting Ras like 2)
- CKS1B (CDC28 protein kinase regulatory subunit 1B)
- RANBP1 (RAN binding protein 1)
- TBXAS1 (thromboxane A synthase 1)
- RFT1 (RFT1 glycolipid translocator homolog)
- EIF4ENIF1 (eukaryotic translation initiation factor 4E nuclear import factor 1)
- USP53 (ubiquitin specific peptidase 53)
- TMEM81 (transmembrane protein 81)
- ADAMTS9 (ADAM metallopeptidase with thrombospondin type 1 motif 9)
- MICAL2 (microtubule associated monooxygenase, calponin and LIM domain containing 2)
- INHBE (inhibin subunit beta E)
- FAM162B (family with sequence similarity 162 member B)
- ATG4D (autophagy related 4D cysteine peptidase)
- TMEM243 (transmembrane protein 243)
- GTF3C1 (general transcription factor IIIC subunit 1)
- TAB1 (TGF-beta activated kinase 1 (MAP3K7) binding protein 1)
- SRSF6 (serine and arginine rich splicing factor 6)
- NTRK3 (neurotrophic receptor tyrosine kinase 3)
- CAND1 (cullin associated and neddylation dissociated 1)
- SNCA (synuclein alpha)
- DDX46 (DEAD-box helicase 46)
- SLC27A5 (solute carrier family 27 member 5)
- NEK5 (NIMA related kinase 5)
- MELK (maternal embryonic leucine zipper kinase)
- CEMIP (cell migration inducing hyaluronidase 1)
- LUZP1 (leucine zipper protein 1)
- TIMM29 (translocase of inner mitochondrial membrane 29)

Gene set: DAP3
death associated protein 3. Mammalian mitochondrial ribosomal proteins are encoded by nuclear genes and help in protein synthesis within the mitochondrion. Mitochondrial ribosomes (mitoribosomes) consist of a small 28S subunit and a large 39S subunit. They have an estimated 75% protein to rRNA composition compared to prokaryotic ribosomes, where this ratio is reversed. Another difference between mammalian mitoribosomes and prokaryotic ribosomes is that the latter contain a 5S rRNA. Among different species, the proteins comprising the mitoribosome differ greatly in sequence, and sometimes in biochemical properties, which prevents easy recognition by sequence homology. This gene encodes a 28S subunit protein that also participates in apoptotic pathways which are initiated by tumor necrosis factor-alpha, Fas ligand, and gamma interferon. This protein potentially binds ATP/GTP and might be a functional partner of the mitoribosomal protein S27. Multiple alternatively spliced transcript variants encoding distinct isoforms have been found for this gene. Pseudogenes corresponding to this gene are found on chromosomes 1q and 2q. [provided by RefSeq, Dec 2010] (NCBI Entrez Gene Database, 7818)
